# Bardet-Biedi Syndrome Neurons (IPSCs-derived) GSE62936

Organism: Homo sapiens
Source: Enrichr library RNA-Seq Disease Gene and Drug Signatures from GEO
Set type: genes differentially expressed between conditions of a GEO RNA-seq study
Resource: http://www.ncbi.nlm.nih.gov/geo/

Up-regulated or higher (495):
VAT1L, ABR, SCN2A, TP53I11, DOK6, KCNQ2, ASS1, SEMA4D, TRAP1, CYFIP2, CHGB, PPM1K, LPGAT1, ZFYVE9, SORCS2, ADGRL1, SARAF, APBB1, COL6A1, RAB3B, SCG5, DNM3, PTPRD, MAPK8IP3, ANK2,
SESTD1, ZFHX2, GRIA4, EVI5L, THBS2, NOMO1, GAP43, XPOT, SNAP25, ECEL1, GDAP1L1, ATP13A2, DOCK3, ZNF25, FXYD6, CRTAC1, SH3BGRL2, AARS1, NDN, NRN1, STXBP1, LOX, RAB3A, IDS, KIF21B,
PGAP1, IRAK1, RNF157, CELF3, ELAVL4, PRKACB, SLC4A8, TLCD3B, KIF5A, LONRF2, FBXO41, BEX1, OPCML, CADM3, ZNF385D, EEIG2, MPRIP, ISL1, IGF2, ELAVL3, COL1A2, GNAS, STARD3NL, ISLR2, ATP8A1,
PARP6, SYT7, FAR2P2, LSS, NSG2, RPL9P8, ATP6V1B2, SBK1, NEFM, FNDC9, TMEM59L, STX12, CLASP2, ARHGAP35, PJA2, BMPR2, NELL1, ATP1B1, PLXNA1, KLHDC8A, C1orf216, BASP1, SHC2, HMGCR, CAMK2B,
HAPLN1, CCDC184, SCN9A, CACNB3, KCNK3, COL5A1, RPL10, CNTFR, PPP2R2C, THSD7A, PANK3, TGFBR1, DUSP26, SYT5, PLEKHB2, ASPN, RBP1, TCAF1, MANEAL, UBL3, LCOR, CRHBP, PLCXD3, NGFR, ST8SIA3,
FBN1, SMPD3, SHANK2, APC, MGST3, HSPH1, FBLN2, PTPRN2, SYT11, CAMTA1, PID1, KCNAB1, CELSR3, ARID3B, POMC, PNMA2, TUBA1A, RPS8, APBA1, ARFGEF3, TRIO, ARHGEF10L, GOLGA2, GRAMD1B, SLIT3,
CCDC50, CDHR1, FABP3, FN1, LINGO1, APBA2, GFPT1, TMEM130, APC2, FGF13, PPP1R1C, CELF4, TMEM151B, STC1, TCEAL7, MAPT, NECAP1, INA, SPOCK1, PTPRO, DNAJC15, NCAN, TH, GDAP1, YWHAQ,
ST6GAL1, NFASC, MSANTD3-TMEFF1, SV2A, EEF1A2, KIF3C, LAMC2, PAQR3, VAT1, LPIN1, CFLAR, BLTP1, EDIL3, RPL4, SYT4, APLP1, HSPA12A, EIF3L, CDK5R1, SNX30, CDC50A, DUSP4, ARHGDIG, CTNNA2, SLC6A15,
DIRAS1, DPYSL2, CRMP1, NKAIN1, SST, ROBO2, SLC6A17, UNC13A, SYT1, NYAP1, PITPNC1, BEX2, CACNA1C, MT-ND4, MTRNR2L12, MMD, VGF, CNTN1, STMN2, ABCA3, IGFBP4, COL6A2, CSNK1E, PKIA, NDRG4,
SRRM4, NEDD4L, MADD, AGAP1, HPCAL4, GABRG3, SYNE1, RCAN2, NRXN2, RAP1GAP, LSM11, MTRNR2L1, S100A6, GTF2IP1, CTNND2, KCNB1, NUDT3, CADPS, EEF2, KIF5C, GIT1, MYO5A, RPL13, MTCL3, PGRMC1,
ZNF37A, RIPOR1, HECTD4, STX1B, PITPNM1, BRSK1, PIEZO2, XPR1, RAP1GAP2, ONECUT2, ACSL4, RGS2, NCAM1, KCNJ5, COL14A1, MARCKSL1, PLEKHA1, EIF3C, RNF11, MAPK6, NMNAT2, PNMA8A, TANC2, ADD2, GCH1,
TBC1D9B, NOMO3, RPS2P5, OLFM1, GNAZ, KITLG, PCDHGA7, NAP1L3, NAV1, BSN, SEZ6L2, SCG2, TPT1, CBLN1, DCLK1, CPLX2, POU2F2, NTN4, RPS23, DNER, MAST1, RUNX1T1, RTN4, TMX4, COL12A1,
SNAP91, KIDINS220, LIMK1, GHITM, RUSC2, NR5A2, PIP4K2B, BGN, LGI2, RPS14, MAPK8IP2, NOMO2, COL3A1, VPS26B, DLG4, LOXL2, CD36, AKAP12, SERPINE2, KDM5C, KIF1B, GABBR1, PLD3, PAM, RAB6B,
KIF3A, TUBB2A, CHD5, FAM219A, NIPA1, GNG2, PCDHGB4, TUB, TRIM2, PDE4DIP, STMN3, CACNA1H, NACAD, ARG2, C14orf132, HERC2P2, TUBB3, EPB41L1, ELN, COL9A2, RPL15, RIMS4, GRB10, ASNS, SEZ6,
MT-ND4L, DISP2, ECE1, KIF1A, RUNDC3A, TAGLN3, PRKAR2B, DACH1, PCDHGA6, ADA2, PLEKHA6, TIPRL, NBL1, SYNGAP1, CHRNA4, BIN1, CEP170B, NEFL, DUSP8, PHLDB1, KIAA0408, BRINP1, CAMKV, DGKD, SCAMP5,
SIK1, SEZ6L, MTRNR2L6, ILRUN, PTPRN, CACNB1, SYT13, PSD2, TSPYL5, IGFBP5, PGM2L1, SDK2, PI4KAP1, ATP9A, GAB2, KIFC3, TMEFF2, REEP1, HSDL1, PCDH9, RAB4A, RPL12, EPHB6, APP, RBFOX2,
HSPA1A, PDZD4, PKN1, MAPRE2, DMTN, ANK3, SRCIN1, SYP, NSG1, EFR3B, FDPS, CH507-9B2, ANKRD46, RP3-403A15, YWHAH, RAB3C, COL6A3, AKAP6, PKD1P1, PCDHA4, OLFM2, ZMIZ1, DCX, PTPRM, CD200,
CACNA1B, GNG4, GOLGA8A, PCDH1, OGN, POSTN, PBX3, CMIP, NECTIN1, HK1, CDS2, CSRNP2, CLIP2, HSPA1B, PCSK1N, MTRNR2L8, ZNF248, NAPB, CALM2, DPYSL5, RUFY3, GPRIN1, ATCAY, TMSB10, BRPF3,
CELF5, DCN, ATP1A3, FNBP1L, SPTBN2, H1-0, GNAO1, NTRK2, MXRA5, HDAC5, SDC3, MCF2L, PRUNE2, ADGRG1, KCNJ3, RGS4, BAIAP3, RALGDS, TRO, MPPED2, CSRNP3, MTHFD2, MAP2, SLC38A2, STMN4,
SHISAL1, LAMA4, L1CAM, NPIPB5, KCNH2, DNAJC6, MT-CO2, FBXL16, KIF21A, PSD, RTN1, GRAMD1A, MAP6, KCNMA1, FRMD4A, PCDHGA3, RIMS3, PREPL, MAST2, NREP

Down-regulated or lower (496):
AC010970, ACTA2, ACTB, ACTG1, ACTN1, ACTN4, ACTR2, ACTR3, ADAR, ADGRV1, AFDN, AGRN, AHNAK, AJUBA, AMOT, AMOTL1, AMOTL2, ANKRD1, ANKRD52, ANP32E, ANTXR1, ANXA1, ANXA2, ANXA5, ANXA6,
AP1G1, AP2M1, APLP2, ARCN1, ARHGAP36, ARL6IP1, B4GAT1, BAG6, BCAT1, BRD2, BSG, BZW1, C1orf198, C6orf62, CALD1, CALM3, CALR, CALU, CANX, CAP1, CAPRIN1, CAVIN1, CBX1, CBX5, CCN1,
CCN2, CCND1, CCND2, CCNI, CD151, CD59, CD99, CDH11, CDH2, CDH3, CDK2AP1, CDK6, CDKN1A, CELF2, CELSR1, CENPF, CERS2, CFL1, CHD3, CHD4, CHD6, CHL1, CKB, CLIC4, CLSTN1,
CLSTN2, CLTC, CNN2, CNN3, CNOT1, CNTN6, COL11A1, COL4A1, COL4A2, COL4A5, COL4A6, COL5A2, COL9A3, COPA, CORO1C, CPE, CRIM1, CRYBG3, CTNNA1, CTNNB1, CTNND1, DAG1, DAP, DBN1, DDAH1,
DDB1, DDR1, DDX17, DDX39B, DDX3X, DDX3Y, DDX5, DEK, DHCR24, DHX15, DHX9, DIPK2A, DLG1, DLK1, DPYSL3, EEF1A1, EEF1G, EGFR, EIF3A, EIF4A1, EIF4B, EIF4G1, EIF4G2, EIF4H, EIF5A,
EMC10, ENAH, ENO1, EPB41L2, EPHA4, EWSR1, EZR, FADS1, FADS2, FAM171B, FARP1, FAT1, FAT3, FBN2, FLNA, FLNC, FOXG1, FRAS1, FRZB, FSTL1, FTH1, FTL, FUS, FZD5, GABBR2,
GABRE, GALNT2, GANAB, GAPDH, GDF6, GDI2, GFRA1, GJA1, GLIS3, GLUL, GNAI2, GNB1, GNG12, GOLGA8B, GPC3, GPC4, GPR50, GTF2I, GTF2IP4, H2AZ1, H2AZ2, H3-3A, HACD3, HDGF, HDLBP,
HEATR5A, HIF1A, HLA-A, HLA-B, HMGB1, HMGN1, HMGN2, HNRNPA1, HNRNPA2B1, HNRNPA3, HNRNPC, HNRNPD, HNRNPDL, HNRNPH1, HNRNPK, HNRNPL, HNRNPM, HNRNPR, HNRNPU, HNRNPUL1, HP1BP3, HSP90AA1, HSP90AB1, HSP90B1, HSPA5,
HSPA8, HSPB1, HSPD1, HUWE1, HYOU1, IGF1R, IGF2R, IGFBP2, IGFBP3, IGFBP7, ILDR2, ILF3, INPP5F, IPO5, IPO9, IQGAP1, IRS1, ITGA3, ITGAV, ITGB1, ITGB8, ITM2B, IVNS1ABP, KDELR2, KDM3B,
KDM5D, KIRREL1, KPNB1, KRT17, KRT8, LAMA5, LAMB1, LASP1, LDHA, LDHB, LIMA1, LIMCH1, LIX1, LMNA, LMNB1, LMNB2, LPP, LRIG1, LRRC4B, MACF1, MACROH2A1, MAGED1, MAGED2, MAGED4, MAP1A,
MAP1B, MARCKS, MBNL1, MCAM, MCL1, MEIS2, MEST, MFGE8, MID1, MIMS2, MKI67, MLEC, MN1, MORF4L1, MPZL1, MSI2, MSN, MT-ATP6, MT-CYB, MT-ND1, MT-ND2, MT-ND5, MT-ND6, MXRA7, MYH10,
MYH9, MYL12A, MYL6, MYL9, MYO10, MYOF, NAP1L1, NASP, NBPF14, NBPF19, NDST1, NELL2, NES, NFE2L1, NKX2-1, NNAT, NONO, NOTCH1, NOTCH2, NOTCH3, NPM1, NPR3, NR2F1, NT5DC2, NTN1,
NUCKS1, NUCLEOLIN, OGA, OGT, P4HB, PABPC1, PAICS, PALLD, PALM2AKAP2, PAWR, PBX1, PCDH7, PCDHA6, PCDHGB6, PCSK1, PDE1C, PDIA3, PDIA4, PDIA6, PDLIM5, PDPN, PEBP1, PEG10, PFN1, PFN2,
PGAM1, PHLDA1, PIK3R1, PIK3R3, PKD1P5, PKM, PLEC, PLXDC2, PLXNB2, PODXL, POLR2A, PON2, PPIA, PPIB, PPP1R17, PRDX6, PRKCA, PRKDC, PRPF8, PRRC2A, PRRC2C, PRSS23, PSAP, PTBP1, PTCH1,
PTGFRN, PTK7, PTMA, PTPRT, PXDN, QKI, RAB11FIP1, RAC1, RACK1, RAD21, RAI14, RALY, RAPGEF2, RBMX, RCN1, RFTN1, RGMB, RHOA, RNF145, RPL13A, RPL27A, RPL37A, RPL41, RPL7, RPL9,
RPLP0, RPN2, RPS19, RPS2, RPS20, RPS24, RPS26, RPS4Y1, RPS6, RPSA, SACS, SALL2, SCARB2, SCD, SCD5, SDC2, SEC31A, SEC61A1, SEMA3E, SEMA5A, SEMA6A, SERBP1, SERF2, SERPINH1, SESN3,
SET, SF3B1, SFPQ, SH3BP4, SHC1, SHH, SHROOM3, SLC25A6, SLIT2, SMARCA5, SMC4, SNRNP200, SON, SORBS2, SOSTDC1, SOX2, SPARC, SPARCL1, SPATS2L, SPTAN1, SPTBN1, SRP9, SRRM2, SRSF1, SRSF3,
SRSF6, SSR3, STAT3, STT3B, SUCO, SULF1, SULF2, SYNCRIP, SYNE2, SYNM, TAGLN, TAOK1, TCF12, TCF3, TEAD1, TENM2, TENM3, TGOLN2, THBS1, TJP1, TLN1, TM9SF3, TMBIM6, TMED10, TMED2,
TMEM123, TMEM132B, TMEM132D, TMSB4X, TNC, TOM1L2, TOP2A, TOP2B, TPI1, TPM1, TPM2, TPM3, TPM4, TRIM28, TRIP12, TSPAN3, TTYH1, TTYH3, TUBA1B, TUBA1C, TUBB, TUBB2B, TUBB4B, TXLNGY, UBB,
UBC, UBE2H, USP9X, USP9Y, UTS2, VCAN, VCL, VCP, VIM, WDR1, WLS, WNK1, WWC2, WWTR1, XPO1, XRCC5, XRCC6, YAP1, YBX1, YWHAE, YWHAZ

Study: GSE62936
